Organism: Homo sapiens
Source: Enrichr library L1000 Kinase and GPCR Perturbations
Set type: genes differentially expressed after knockdown, knockout, mutation or overexpression of the named gene
Resource: https://clue.io/

Up-regulated or higher (300):
ABCB11, ABHD6, ACKR5, ACTN2, ACVR1B, ADAMTS13, ADARB1, ADARB2, AKAP6, ALMS1, ALPK3, ALX4, ANKRD12, ANKRD55, APC, ARHGEF12, ARID5B, ARL4D, ARMC7, ARSF, ASPHD1, ATRX, ATXN2L, ATXN3L, AVPR1A,
B3GALT1, B3GALT2, BLCAP, BMP6, C22orf31, C3orf18, C5AR2, CA1, CACNA1D, CACTIN, CADPS, CATSPERZ, CCDC30, CCDC88A, CCT8L2, CD151, CDH15, CDH22, CDH8, CELF3, CEP152, CHD2, CLDN11, CLN8, CNKSR2,
CNOT4, CNOT8, COX5B, DDIT4, DENND3, DHDDS, DHX16, DKKL1, DLG2, DLGAP1, DNAJC28, DOCK5, DYM, EEF2, EIF3F, ELOA2, EPB41L4A, ETV6, EXPH5, EYA2, FAM184A, FAN1, FBXO38, FBXW11, FER1L4,
FLJ20712, FOXL2, FUT2, GABARAPL3, GABPB1-IT1, GAD2, GCM1, GDF11, GIP, GLI1, GNA15, GNRH1, GON4L, GPR85, GRB10, GRIA4, GRIK1, GRIK5, GSC2, H1-6, HAAO, HBBP1, HCN4, HEXIM1, HOXA5,
HPS6, HRK, HS2ST1, HS3ST3B1, HSD17B14, HSF2BP, HTR7, HUNK, ID2B, IGHMBP2, IGKV1-5, IL5RA, IMPG2, IQCK, KCNA4, KCNB2, KCND3, KCNH6, KCNK13, KDM4A, KEAP1, KIAA0319, KIR2DL1, KIR2DL2, KIR2DL3,
KIR2DS4, KIR3DL1, KIR3DL3, KLHL1, KLHL25, KNL1, KRTAP2-4, KRTAP4-7, LAMA1, LCN1, LCT, LILRB5, LIN37, LINC01711, LINC02249, LOC202181, LOC389906, LOC647070, LOC729164, LPCAT4, LRAT, LRRN2, LYPLA2, MAD1L1, MAGEB4,
MAPK8IP2, MAPRE2, MAPRE3, MAU2, MED12, MED27, MEF2A, MEF2D, MIR600HG, MMRN2, MTNR1A, MTRF1L, MYO7A, MYRIP, NDUFAF7, NENF, NEU2, NGB, NKX2-5, NMNAT2, NOL10, NOP2, NPFFR1, NPHP1, NPPA,
NR4A1, NUDT7, OMG, OMP, OPRD1, OR11A1, OR2H2, OR3A1, OR7C1, OR7E24, PCDH11Y, PCDHGA11, PDE4DIP, PELP1, PEX5, PFKL, PGAP3, PHF24, PHGDH, PIN4, PKDREJ, POLG, POLRMT, POU6F1, PPFIA3,
PPP1R11, PPP2R1B, PPP4R4, PRG4, PRKACG, PRKAG2, PRKCE, PRKCQ, PSD, PSG1, PTPN14, PWAR5, PYCARD, R3HDM1, RANBP2, RBP3, REPS1, RETN, RGS12, RIMS2, RNF167, RNF17, RNF32, RORB, RPL10A,
RPL13P5, RTL8A, RUNX2, SAP30L-AS1, SART3, SEC14L4, SEMA7A, SETD6, SFTPB, SH2B1, SIAH1, SLC25A4, SLC4A5, SMO, SMR3A, SNRPN, SPAG6, SPIN2A, STAB2, STUM, STX1A, SUGP1, SYT12, TAC3, TAF6L,
TAF7L, TAS2R7, TBX4, TBX6, TCF4, TCP10L3, THOC6, TMEM143, TMEM212, TMEM74B, TNFAIP6, TPT1, TRIM29, TRIM62, TUBA8, TULP4, UCP3, ULK4, UPF3A, URGCP, USP27X, USP53, VPS53, WDR25, WSCD2,
XCR1, YAP1, YPEL1, ZBTB22, ZC3H7B, ZFP69B, ZFYVE9, ZNF154, ZNF175, ZNF208, ZNF224, ZNF280B, ZNF350, ZNF354A, ZNF407, ZNF440, ZNF471, ZNF529, ZNF573, ZNF629, ZNF667, ZNF711, ZNF778, ZNF814, ZSCAN9

Down-regulated or lower (300):
FOXA1, CYLC1, DERA, USP7, LMX1B, SPAG5, BMPR1B, KIF2C, ESPL1, CYLC2, RPL41, FOXJ2, RNF138, PDE10A, RPL23A, HACL2, IGHG1, TMC6, LONP1, HLA-F-AS1, RPA2, RPS4X, ABCB9, CCR6, H2AC13,
FBXW10B, SC5D, RPS6KA4, DDX50, ICA1, PPIAL4A, TOLLIP, KIF4A, ATP5F1C, C16orf95, MYL7, ITGB1, DHX15, CLN5, SLC26A10P, IL2, HMGCS1, GUCA1B, SCNN1G, CHRNA10, MBD2, BRCA2, BIRC5, BUB1, DDX54,
FASLG, CDC5L, TMEM14B, SSTR1, RSU1, PSME2, EDDM3A, MT1H, FAM174B, ZNF221, LBX1, HOXC6, FGF6, EFHC1, PBOV1, RPS18, ARFIP1, ASB1, DMC1, PLA2R1, DHRS7, NCAPH2, KIF20A, SOX30, SOX14,
BNIP1, OR1G1, MRPS2, SLC25A5, TMEM43, SNX6, CACNG5, TYMS, RAB28, HOXA3, CD6, ZBTB24, GLIPR1, KLRC4, COPA, POLR3F, STMN1, SLC25A38, NCR3, PRIM1, GGA2, TP63, KIF20B, ANGEL2, E2F1,
AHNAK, NEK4, CERK, MLH1, PCDHB12, PAQR4, CERS6, CTSW, ACSM1, TSSC4, ADISSP, OSBPL8, LRRC41, FUT7, EWSR1, HCRTR1, DUS4L, B9D2, CWF19L1, SCLY, IL17RC, H2AC11, CARTPT, SLC12A4, FZR1,
APEX1, TNFRSF10C, PRPF6, ADCK2, LUC7L3, PIGV, COPS6, PHF2, CD28, GINS3, CHST10, ZNF507, CCNB1, GDNF, TMED7, ARL1, MYDGF, CEACAM3, IRGC, RHBDD3, MBNL1, LOC51145, ANXA2P1, SNRNP27, DPT,
SMIM2, C2CD5, TPGS2, ADAM20, ZNF174, CFAP74, TOP3A, MAD2L1, PSPN, HR, METTL5, TBC1D13, BCAS4, CAPN10, MUSK, TRGV5, TTLL3, POMP, GUSB, ACACA, LRRC19, PTPRM, RPL32, MGAT2, PDCD6IP,
NRDE2, IFNA5, CCDC106, EEF1G, TLCD3A, ZNF408, MRPL33, CLIP4, WWC3, SCNN1D, MORC1, GFI1B, RPS12, MRPS14, RPL27, PDHB, TEX28, RPL30, RAMP2, TRPM1, SPATA31C2, PAICS, ELK4, DSPP, ASMT,
LINC00472, DTYMK, GNPDA1, ASF1B, CCDC25, CD180, GPR137, RPLP0, NEK2, GPD2, DEPP1, CDY1, RPS29, PTTG3P, PGRMC1, GNRHR, UBE2N, SLC5A5, TRPC1, MBOAT7, MTMR7, CRCP, DYNC1I2, FTL, PDE3A,
CISD1, RSL24D1, KLHL22, UMPS, DNAJB12, FANCA, KAT6A, TIMELESS, DUS1L, RPL39, WASHC3, STAMBP, PRPS1L1, NBAS, RXYLT1, NME3, WNT2, TMEM50A, PPP2R3C, FASTK, EIF3E, SCAMP3, GP2, GFER, TIMM9,
MPZL1, NBEA, NUP188, RPN1, ATP1B1, CTPS2, KIF2A, ADAM5, ANTKMT, EEF1A1, REV3L, TAS2R13, H4C4, INVS, ZNF324B, KIR3DX1, PLS1, OARD1, EFCAB11, SPTLC1, PIWIL1, SLC9D1, RPS23, F2RL3, PPP2R5A,
FANCI, PRRG2, LOC400084, RAD21L1, NFIL3, DIAPH1, GSK3A, TSSK1B, NAGLU, SLC29A2, PKMYT1, ARFRP1, MLN, PVT1, ACR, TPI1, HLA-DMB, MAP7, H2BC11, IPO9, OGFOD3, OSER1, SEMA4G, GLP1R, PIGC

Gene list: RET knockdown 96h PC3
